# BRD-K04887706_AKT-inhibitor-1-2_HS578T_3_h_10_um

Organism: Homo sapiens
Source: Harmonizome dataset LINCS L1000 CMAP Signatures of Differentially Expressed Genes for Small Molecules
Set type: small molecule perturbation
Association: gene-small molecule associations by differential expression of gene following small molecule perturbation
Measurement: gene expression by L1000 assay

Increased expression (47):
1060P11.3 ASMTL ATF3 C7 CBLB CCND2 CDH1 CDH11 CDH3 CEBPD CFLAR CLU COLEC11 CTH CXCL12 DDIT4 DHRS2 DNAJA3 DUSP5 DUSP6 EGR1 ENC1 ENPP1 FGFR2 FLRT2
FST IGF2BP3 JUN LDLR MAOB MYC NCALD OGN PMAIP1 PTGIS SAT1 SELENOP SERPINB4 SOX4 SPRY1 SRPX STAR STX1A TFPI TSC22D3 ZNF185 ZNF589

Decreased expression (25):
PCDH9, SLC26A2, POSTN, PLEKHB1, ID1, ATP1B1, CXCL8, MMP9, ALOX5, COCH, ALDH1A1, CEACAM6, ID3, HSPA1A, CXCL5, JMJD6, GRB7, BAG3, SCGB1A1, PLCB4, H4C3, AQP3, GNAS, PRDX2, TIPARP
